BRD-A18328003_GDC-0980_HT29_24_h_0.37_um
Homo sapiens, Harmonizome dataset LINCS L1000 CMAP Signatures of Differentially Expressed Genes for Small Molecules

Set type: small molecule perturbation
Association: gene-small molecule associations by differential expression of gene following small molecule perturbation
Measurement: gene expression by L1000 assay

Increased expression (90):
1060P11.3, ACSL5, ADIRF, ALDH5A1, ANXA4, APOD, ARMCX1, ATP9A, BHLHE41, C14orf132, CADM1, CAMK2N1, CCN2, CCNG2, CDC50B, CDH17, CDK19, CFTR, CLCA1, CLDN3, DAB2, DEPP1, EDN1, EIF2S3, ERBB3,
FAIM, FCGBP, FHL1, FN1, FNBP1L, FOXO4, GSN, H2AC25, HBP1, HLA-B, HLA-E, IDS, IFI27, IFI6, IFITM1, IGBP1, IGFBP7, IRS2, ISG15, KRT20, LGALS3, LGALS8, MT1E, MT1F, MTMR11,
MVP, MYO1D, N4BP2L2, NEDD9, NOP53, NRN1, NT5E, PAPSS2, PCCA, PLA2G2A, PLSCR4, PRUNE2, PSMB8, PTGER4, QARS, RAP1GAP, RARRES1, REG1A, REG3A, RPS4Y1, RSRP1, SCNN1A, SH3YL1, SLC12A2, SLC2A10,
SLC3A1, SLC4A4, SNHG32, SPINK1, SYBU, TFPI2, TMSB15A, TNFSF10, TRIM2, TRIM22, TSPAN31, VDAC1, VPS13C, WDR45, YPEL5

Decreased expression (55):
ANP32E, ATG3, AURKA, BIRC5, CCNA2, CDC25A, CDC6, CIT, CKS2, COL4A5, CXCL1, CXCL8, DDX39A, DKK1, EMP3, FOSL1, FOXM1, GINS2, HSPA14, HSPA4L, IL1RN, JPT1, KPNA2, KRT13, KRT17,
KRT5, KRT6A, LRRC59, LTF, MCM10, NME1, NTS, PAICS, PHGDH, PITX1, PLK1, POLE2, POLR3K, PPIF, PRKAR2B, PRPS1, RAD51C, S100A2, S100A8, S100A9, SHCBP1, SKP2, SLC47A1, SNRNP25, SUB1,
TIPIN, TRBC1, TRIP13, UBE2C, UBE2S
